Organism: Homo sapiens
Source: Harmonizome dataset LINCS L1000 CMAP Signatures of Differentially Expressed Genes for Small Molecules
Set type: small molecule perturbation
Association: gene-small molecule associations by differential expression of gene following small molecule perturbation
Measurement: gene expression by L1000 assay

Increased expression (61):
CDC34, DUSP4, SCD5, INHBB, FSTL1, TPM1, GAL, MEX3D, STX1A, RBP1, CAPN2, MS4A3, KIF20A, MPP1, 1060P11.3, H1-2, CXCL8, HOMER3, CST7, MEG3, GPR161, FGF13, ACTN1, TPM4, JMJD6,
AUTS2, COLEC12, RAMP1, IGHM, PHLDA2, S100A12, HOMER2, GABBR2, H2BC8, CUX2, LDLR, RNF125, CST6, HPCAL1, TRIB2, TPST2, AURKA, TUBB2A, FOSL1, HACD1, NTS, RELB, TMEM158, LOC100286895, DHCR24,
COL18A1, TCL1A, H2BC21, IGF2BP3, CALML5, CDA, PLCG2, TNFRSF12A, DLK1, AZGP1, ZYX

Decreased expression (97):
- ADH5 (alcohol dehydrogenase 5 (class III), chi polypeptide)
- AKR1B10 (aldo-keto reductase family 1 member B10)
- AKR1C1 (aldo-keto reductase family 1 member C1)
- AKR1C2 (aldo-keto reductase family 1 member C2)
- AKR1C3 (aldo-keto reductase family 1 member C3)
- AKR7A2 (aldo-keto reductase family 7 member A2)
- ARMCX2 (armadillo repeat containing X-linked 2)
- ATP6V1A (ATPase H+ transporting V1 subunit A)
- BBX (BBX high mobility group box domain containing)
- BNIP3 (BCL2 interacting protein 3)
- C1S (complement C1s)
- C3 (complement C3)
- CCNE2 (cyclin E2)
- CDK1 (cyclin dependent kinase 1)
- CDK4 (cyclin dependent kinase 4)
- CDK6 (cyclin dependent kinase 6)
- CHEK2 (checkpoint kinase 2)
- COBLL1 (cordon-bleu WH2 repeat protein like 1)
- CPE (carboxypeptidase E)
- CPNE3 (copine 3)
- CPS1 (carbamoyl-phosphate synthase 1)
- CTSK (cathepsin K)
- CXCL10 (C-X-C motif chemokine ligand 10)
- CXCL9 (C-X-C motif chemokine ligand 9)
- CYP1B1 (cytochrome P450 family 1 subfamily B member 1)
- DDX17 (DEAD-box helicase 17)
- DICER1 (dicer 1, ribonuclease III)
- DNAJB1 (DnaJ heat shock protein family (Hsp40) member B1)
- DTL (denticleless E3 ubiquitin protein ligase adapter)
- EAPP (E2F associated phosphoprotein)
- EDNRA (endothelin receptor type A)
- EED (embryonic ectoderm development)
- ESR1 (estrogen receptor 1)
- FANCI (FA complementation group I)
- G3BP1 (G3BP stress granule assembly factor 1)
- GNG11 (G protein subunit gamma 11)
- GNPDA1 (glucosamine-6-phosphate deaminase 1)
- GSTM3 (glutathione S-transferase mu 3)
- HADH (hydroxyacyl-CoA dehydrogenase)
- HES1 (hes family bHLH transcription factor 1)
- HPRT1 (hypoxanthine phosphoribosyltransferase 1)
- IDH1 (isocitrate dehydrogenase (NADP(+)) 1)
- IGF1 (insulin like growth factor 1)
- IGF1R (insulin like growth factor 1 receptor)
- IGFBP5 (insulin like growth factor binding protein 5)
- KIF2C (kinesin family member 2C)
- KRAS (KRas proto-oncogene, GTPase)
- LGALS3BP (galectin 3 binding protein)
- MAD2L1 (mitotic arrest deficient 2 like 1)
- MBP (myelin basic protein)
- MELK (maternal embryonic leucine zipper kinase)
- MRPL49 (mitochondrial ribosomal protein L49)
- MTHFD2 (methylenetetrahydrofolate dehydrogenase (NADP+ dependent) 2, methenyltetrahydrofolate cyclohydrolase)
- NEAT1 (nuclear paraspeckle assembly transcript 1)
- NET1 (neuroepithelial cell transforming 1)
- NME4 (NME/NM23 nucleoside diphosphate kinase 4)
- NQO1 (NAD(P)H quinone dehydrogenase 1)
- NRIP1 (nuclear receptor interacting protein 1)
- NUPR1 (nuclear protein 1, transcriptional regulator)
- NUSAP1 (nucleolar and spindle associated protein 1)
- OGN (osteoglycin)
- OLFM1 (olfactomedin 1)
- PAICS (phosphoribosylaminoimidazole carboxylase and phosphoribosylaminoimidazolesuccinocarboxamide synthase)
- PCLAF (PCNA clamp associated factor)
- PCNA (proliferating cell nuclear antigen)
- PCYOX1 (prenylcysteine oxidase 1)
- PEG10 (paternally expressed 10)
- PIK3R1 (phosphoinositide-3-kinase regulatory subunit 1)
- PIR (pirin)
- PRKACB (protein kinase cAMP-activated catalytic subunit beta)
- PRKCD (protein kinase C delta)
- PRKCI (protein kinase C iota)
- PTP4A2 (protein tyrosine phosphatase 4A2)
- RNASE4 (ribonuclease A family member 4)
- ROBO1 (roundabout guidance receptor 1)
- RRM2 (ribonucleotide reductase regulatory subunit M2)
- SEH1L (SEH1 like nucleoporin)
- SELENOP (selenoprotein P)
- SLC25A36 (solute carrier family 25 member 36)
- SMC2 (structural maintenance of chromosomes 2)
- SRSF11 (serine and arginine rich splicing factor 11)
- TFPI2 (tissue factor pathway inhibitor 2)
- TM4SF1 (transmembrane 4 L six family member 1)
- TMEM14A (transmembrane protein 14A)
- TNS3 (tensin 3)
- TOMM70 (translocase of outer mitochondrial membrane 70)
- TOP2A (DNA topoisomerase II alpha)
- TOR1AIP1 (torsin 1A interacting protein 1)
- TXNDC9 (thioredoxin domain containing 9)
- TYMS (thymidylate synthetase)
- UBE2C (ubiquitin conjugating enzyme E2 C)
- UCP2 (uncoupling protein 2)
- USP1 (ubiquitin specific peptidase 1)
- WWTR1 (WW domain containing transcription regulator 1)
- XBP1 (X-box binding protein 1)
- YWHAE (tyrosine 3-monooxygenase/tryptophan 5-monooxygenase activation protein epsilon)
- ZWINT (ZW10 interacting kinetochore protein)

Gene list: BRD-K52075715_-666_MCF7_24.0_h_10.0_um
